# estradiol mus musculus gpl4134 gse23072 chdir (part 2 of 2)

Organism: Mus musculus
Source: Enrichr library Drug Perturbations from GEO 2014
Set type: genes differentially expressed after treatment with a drug or compound
Resource: http://www.ncbi.nlm.nih.gov/geo/

Up-regulated or higher, continued:
Lrba, Lrch3, Lrch4, Lrfn2, Lrig3, Lrp10, Lrp12, Lrp1b, Lrp2bp, Lrrc14, Lrrc27, Lrrc28, Lrrc32, Lrrc39, Lrrc41, Lrrc56, Lrrc59, Lrrc63, Lrrc8b, Lrrfip1, Lrrfip2, Lrrk1, Lrrtm3, Lrrtm4, Lrsam1,
Lsg1, Lsm7, Lsp1, Lss, Lst1, Lta4h, Ltb4r1, Ltb4r2, LTO1, Ltv1, Lum, Ly6e, Ly6g5b, Ly6g6d, Ly9, Lypd3, Lypd6b, Lyrm2, Lyrm4, Lysmd2, Lyst, Lyzl1, Lyzl4, Lztfl1, Lztr1,
Lzts2, M6pr, Macf1, Maco1, Macrod1, Macroh2a1, Mad2l1, Mad2l1bp, Mad2l2, Maf, Maf1, Mafg, Mafk, Magea6, Mageb2, Maged1, Maged2, Maip1, Mal, Malat1, Mall, Malsu1, Malt1, Maml1, Man1b1,
Man1c1, Map1a, Map1lc3b, Map1s, Map2k2, Map2k7, Map3k10, Map3k11, Map3k12, Map3k19, Map3k7, Map4, Map4k1, Map4k5, Map7d3, Mapda, Mapk1, Mapk10, Mapk12, Mapk14, Mapk1ip1l, Mapk3, Mapk6, Mapk8ip3, Mapkap1,
Mapre1, MAPT-AS1, Marchf1, Marchf4, Marchf9, Marcksl1, MARF, Mark1, Mark3, Marveld3, Masp1, Mastl, Mat1a, Matr3, Mb, Mbd1, Mbd2, Mbd3l1, Mbd4, Mblac2, Mbnl1, Mbnl2, Lpcat4, Mbtps1, Mbtps2,
Mcam, Mcf2l, MCF2L-AS1, Mcl1, Mcm3, Mcm4, Mcm5, Mcoln1, Mcoln2, Mcpt1, Mctp1, Mcts1, Mdfic, Mdm2, Me3, Mecp2, Med1, Med12, Med12l, Med13l, Med14, Med20, Med31, Mef2a, Mef2d,
Megf9, Meis2, Mela, Memo1, Men1, Meox2, Mep1b, Mesd, Mesp2, Hgf, Metap2, METK, METN, Mettl2, Mettl3, Mettl6, Mex3b, Mex3d, MF(ALPHA)1, Mfap1a, Mfap2, Mfap3, Mfap4, Mfge8, Mfn1,
Mfng, Mgarp, Mgat3, MGC114246, MGC114529, MGC16121, MGC16275, MGC27345, MGC5370, MGC72932, MGC94780, MGC99813, MGL1, Mgll, Mgrn1, Mia2, Mia3, Mib1, Micall1, Micos10, Micu1, Micu2, Mid1ip1, Mier1, Mindy2,
Mir124a-1hg, Misfadt, Mki67, Mkln1, Mks1, Mlec, MLEP2, Mlf2, Mlh3, Mlip, Mllt1, Mllt10, Mllt6, Mlph, Mlx, Mmgt1, Mme, Mmp15, Mmp25, Mmp9, Mms22l, Mn1, Mob1a, Mob3a, Mocs2,
Mgat1, Mogs, MORC2-AS1, Morc4, Morf4l1, Morn4, Mospd1, Mospd3, Mospd4, Mov10, Mov10l1, MOV2SM2GP1, Mpc1, Mpdu1, Mphosph9, Mpst, Mpv17, Mpv17l, Mras, Mre11a, Mrfap1, Mrm2, Mrpl1, Mrpl11, Mrpl13,
Mrpl17, Mrpl18, Mrpl27, Mrpl28, Mrpl3, Mrpl30, Mrpl32, Mrpl34, Mrpl38, Mrpl39, Mrpl4, Mrpl42, Mrpl50, Mrpl58, Mrps11, Mrps15, Mrps18b, Mrps26, Mrps31, Mrps35, Mrps5, Mrps6, Mrps9, Mrrf, Mrtfa,
Mms19, Ms4a14, MS4A6A, Msantd4, Msc, Msh3, Msln, Msrb1, Msrb2, Mst1r, MSTP9, Mt1, MT1H, MT1X, Mta1, Mta2, Mta3, Mtap, Mtch1, Mtcl1, Mtcp1, Mtdh, Mtf1, Mtfr1l, Mtfr2,
Mtg2, Mthfd1l, Mthfd2, Mtmr12, Mtmr2, Mtmr3, Mtnr1a, Mtpn, Mtr, Mtrex, Mtrr, Mtss1, Mturn, Mtus2, Muc1, Muc16, Muc19, Muc4, Muc5ac, MUKE, Mul1, Mup4, Mustn1, MX1P2, Mxd1,
Mxd3, Mxd4, Mxra8, Myb, Mybbp1a, Mycbp, Mycl, Myd88, Myh10, Myh14, Myh15, Myh2, Myh6, Myh9, Myl12b, Myl7, Mylk3, Mynn, Myo10, Myo1b, Nmi, Myo1d, Myo5b, Myo5c, Myo9a,
Myod1, Myof, Myoz1, Mypop, Myt1l, N4bp2l2, Naa15, Naa35, Naa38, NACALPHA, Naga, Naglu, Nags, Nampt, Nap1l1, Nap1l4, Nap1l5, Napb, Napsa, NARG, Nars1, Nasp, Nat8f1, Nav2, Nbeal2,
Nbn, Nbr1, Ncald, Ncan, Ncapd3, Ncaph, Ncaph2, Ncbp3, Ncf2, Nck2, Ncoa2, Ncoa3, Ncoa4, Ncoa7, NCR2, Ncs1, Ndc1, Nde1, Ndfip1, Ndfip2, Ndn, Ndnf, Ndrg1, Ndufa12, Ndufa3,
Ndufb6, Ndufc2, Ndufs2, Ndufs4, Ndufs6, Ndufs8, Nebl, NEC, Nedd8, Nedd9, Nek6, Nelfa, Nelfcd, Nemf, Nes, Net1, NETA, Neu4, Neurl1a, Neurl2, Neurog2, Nf1, Nfam1, Nfat5, Nfatc2,
Nfatc2ip, Nrf1, Nfia, Nfix, Nfkbia, Nfkbil1, Nfkbiz, Nfxl1, Nfyb, Ngdn, Ngfr, Nhej1, Nhlrc2, Nhp2, Niban3, Nicol1, Nifk, Ninj1, Nip7, Nipa1, Nipal1, Nipal3, Nipbl, Nipsnap2, Nipsnap3b,
Nisch, Nit1, Nit2, Nkain4, Nkapl, Nkiras1, Nkiras2, Nktr, Nkx2-2, Nkx2-9, Nkx3-1, Nkx6-2, Nkx6-3, Nlgn1, Nlgn3, Nlrc3, Nlrp12, Nlrp9b, Nme1, Nmur2, Nnat, Noa1, Nob1, Noc3l, Noc4l,
Nod1, Nol11, Myc, Arc, Nol4, Nol6, Nol8, Nol9, Nolc1, Nop9, Nos3, Notch1, Notch2, Notch4, Noto, Nox1, Npas3, Npepl1, Npepps, Nphp1, Npl, Npm1, Npm2, Npm3, Nppa, Cnp,
Npy1r, Npy6r, Nqo1, Nr1h2, Nr3c1, Nr3c2, Nr4a2, Nr4a3, Sf1, Nr5a2, Nras, Nrbp1, Nrcam, Nrde2, NRFA, Nrg1, Nrg3os, Nrip1, Nrip3, Nrk, Nrp1, Nrp2, Nrxn1, Nsd1, Nsd2,
Nsd3, Nsdhl, Nsg1, Nsmce3, Nsmf, Nsrp1, Nsun4, Nsun5, NSUN5C, Nt5c2, Nt5c3b, Nt5dc1, Nt5dc2, Nt5m, NTA1, Ntf3, Ntf5, Nthl1, Ntrk2, Ntrk3, Ntsr2, Nub1, NUDB, Nudcd1, Nudcd2,
Nudt1, Nudt14, Nudt18, Nudt19, Nudt21, Nudt8, Nudt9, Nufip2, Nup153, Nup188, Nup205, Nup35, Nup37, Nup50, Nup98, Nupr2, Lnpk, Nusap1, Nvl, Nxf1, Nxn, Nxnl2, Nxph1, Nyap2, Oas1b, Oaz1,
Obscn, Obsl1, Oc90, Ocel1, Ocln, Odad3, Odc1, Odf4, Oga, Ogt, Oip5os1, Olah, Olfm1, Olfm2, OLR1375, OLR1432, OLR1545, OLR1619, OLR233, OLR337, OLR358, OLR383, OLR470, OLR507, OLR522,
OLR698, OLR855, Oog2, Oosp2, Opa1, Opa3, OPPC, Or10a3, Or10aa1, Or10am5, Or10h1, Or10j5, Or11j4, Or12d17, Or2b6, Or3a10, Or4a71, Or4c115, Or4c123, Or4c29, Or4p8, Or51f2, Or52d1, Or52h7, Or52j3,
Or5ac25, Or5ak22, Or5b120, Or5d35, Or5k17, Or5p76, Or6b9, Or6c215, Or6p1, Or7e170, Or8g26, Or8g29, Or8g53, Or8h10, Or8h9, Or8j3, Or8k3, Or9g4, Or9s15, Orai1, Orc2, Orc4, Orc5, ORF1, ORF3,
Orly, OS01G0117600, OS01G0159800, OS01G0185400, OS01G0190400, OS01G0252200, OS01G0270300, OS01G0343300, OS01G0352100, OS01G0543000, OS01G0580500, OS01G0677000, OS01G0711100, OS01G0761400, OS01G0783500, OS01G0817000, OS01G0821600, OS01G0880200, OS01G0911700, OS01G0927900, OS01G0944200, OS01G0970400, OS02G0246900, OS02G0312700, OS02G0556600,
OS02G0617400, OS02G0690500, OS02G0795200, OS03G0117100, OS03G0136900, OS03G0146500, OS03G0174900, OS03G0183000, OS03G0264400, OS03G0269400, OS03G0595800, OS03G0601100, OS03G0608000, OS03G0611700, OS03G0639600, OS03G0664400, OS03G0712400, OS03G0783000, OS03G0784000, OS03G0810600, OS03G0841600, OS03G0853700, OS04G0244400, OS04G0363700, OS04G0405100,
OS04G0440300, OS04G0486600, OS04G0488700, OS04G0516900, OS04G0528200, OS04G0555700, OS05G0106100, OS05G0164200, OS05G0208000, OS05G0232200, OS05G0391200, OS05G0391600, OS05G0430800, OS05G0516900, OS05G0571200, OS06G0104200, OS06G0154500, OS06G0258000, OS06G0295500, OS06G0627500, OS06G0641500, OS06G0671900, OS06G0703300, OS06G0705400, OS07G0166600,
OS07G0173400, OS07G0209700, OS07G0495900, OS07G0560300, OS07G0671500, OS08G0382400, OS08G0395500, OS08G0430600, OS08G0484400, OS08G0547300, OS09G0115900, OS09G0267600, OS09G0436400, OS09G0541600, OS09G0542000, OS09G0547000, OS10G0328700, OS10G0523000, OS11G0105750, OS11G0116500, OS11G0160500, OS11G0194800, OS11G0615700, OS11G0620000, OS11G0667700,
OS11G0672700, OS12G0104700, OS12G0173400, OS12G0255200, OS12G0550800, OS12G0596800, OS12G0638700, Os9, Osbp, Osbpl1a, Osgin2, Osr1, Ostc, Otog, Otop2, Otor, OTTMUSG00000008561, OTTMUSG00000015025, OTTMUSG00000015160, Otub1, Otub2, Otud3, Otud7b, Ovca2, Ovol1,
Oxct2a, Oxgr1, Oxld1, Oxr1, Oxt, P18SRP, P2rx2, P2ry1, P3r3urf, P4ha1, Pa2g4, Pabpc1, Pabpn1l, Pacs1, Pacsin2, Padi2, Padi4, Paf1, Pafah1b3, Pafah2, Paics, Paip1, Paip2, Pak1ip1, Pak2,
Pakap, Pals2, Pan3, Pank2, Pank4, Panx1, Panx3, Papln, Papola, Papolg, Pappa2, Papss2, Paqr7, PAR5, Pard3, Pard3b, Park7, Parm1, Parn, Parp11, Parp14, Parp3, Parvg, Pate4, Patj,
PAU21, Pawr, Pax4, Pax9, Pbrm1, Pbx1, Pbx3, Pcbp1, Pcdh10, Pcdh12, Pcdh15, Pcdh17, Pcdhb18, Pcdhb6, Pcdhga2, Pcdhga7, Pced1a, Pcgf1, Pcgf2, Pcgf3, Pcgf6, Pck1, Pclaf, Pclo, Pcna,
Pcnp, Pcnx2, Pcnx3, Pcsk1n, Pcsk6, Pcsk7, Pcyox1l, Pcyt1a, Pdap1, Pdcd2, Pdcd2l, Pdcd4, Pdcd5, Pde12, Pde1a, Pde1c, Pde4dip, Pde6a, Pde6b, Pde6d, Pde8a, Pdgfa, Pdgfb, Pdgfra, Pdgfrb,
Pdhb, Pdia5, Pdik1l, Pdk3, Pdlim1, Pdlim5, Pdlim7, Pdp1, Pdpk1, Pdpn, Pdpr, Pdrg1, Pds5a, Pds5b, PDUJ, Pdxdc1, Pdxk, Pdzd11, Pdzk1ip1, Pdzrn3, Pecr, Pef1, Peg13, Peg3, Peli1,
Peli2, Pelo, Pelp1, Pemt, PEMV2GP4, Per1, Per2, Pes1, PESTIV3GP1, Pex11g, Pex14, Pex16, Pex3, Pfdn4, Pfkfb2, Pfkfb3, Pfn1, PGA3, Pgap2, Pgap3, Pgd, Pgk1, Pgls, Pglyrp3, Pgm3,
Pgpep1, Pgrmc2, Pgs1, Phactr1, Phb2, Phc1, Phf1, Phf20l1, Phf23, Phf3, Phka1, Phlda2, Phlda3, PHNO, Phospho2, Phtf2, Phykpl, PHYL, Pi4kb, Pianp, Pias1, Pias2, Piezo1, Pigc, Pigg,
Pigk, Pigm, Pign, Pigz, Pik3cg, Pik3ip1, Pik3r2, Pik3r4, Pikfyve, Pimreg, PIN1P1, Pin4, Pink1, Pinx1, Pip4k2b, Pip5k1c, Pipox, Pisd, Pitpnm1, Piwil1, Pja1, Pja2, Pkhd1, Pkhd1l1, Pklr,
Pkm, Pknox1, Pkp1, Pkp2, Pkp4, Pla2g12a, Pla2g1b, Pla2g2a, Pla2g2d, Pla2g3, Pla2g4a, Pla2g4b, Pla2g4c, Pla2g7, Plaat1, PLAC7, Plac8, Plagl1, Plagl2, Plat, Plbd1, Plbd2, Plcb1, Plcb2, Plcb4,
Plcg2, Plch2, Plcl2, Plcz1, Pld6, Pldi, Plekha1, Plekha2, Plekha5, Plekha8, Plekhb1, Plekhb2, Plekhf1, Plet1, Plg, Plk3, Pllp, Pln, Plod2, Pls3, Plut, Plxdc2, Plxna3, Plxna4, Plxnb2,
Plxnb3, Plxnc1, Plxnd1, Pmaip1, Pmepa1, Pmf1, PML39, Pmm1, Pmpcb, Pms1, PMS2L3, Pnn, Pno1, Pnpla2, Pnpla3, Pnpla5, Pnpla8, Pnpo, POB3, Poc5, Pof1b, Pofut2, Pogz, Polb, Pole,
Pole2, Polg, Polg2, Polh, Poli, POLO, Polr1a, Polr1b, Polr1c, Polr1f, Polr1g, Polr2b, Rbp4, Polr2e, Polr2g, Polr2h, Polr2j, POLR2J2, POLR2J4, Polr2k, Polr2l, Polr3b, Polr3f, POLYPROTEIN, POM121L1P,
Pomc, Pomp, Pomt1, POMZP3, Pop4, Pop5, Popdc1, Popdc2, Popdc3, Porcn, Pou3f3, Pou4f1, POU5F1P3, Pou6f1, Ppa1, Ppara, Pparg, Ppargc1a, Ppat, Ppcdc, Ppef2, Pphln1, Ppia, PPIAP, PPIEL,
Ppig, Ppip5k2, Ppl, Ppm1a, Ppm1b, Ppm1j, Ppp1ca, Ppp1cc, Ppp1r11, Ppp1r12a, Ppp1r14a, Ppp1r14b, Ppp1r15a, Ppp1r1a, Ppp1r1c, Ppp1r2, Ppp1r37, Ppp1r3b, Ppp1r3c, Ppp1r42, Ppp1r9a, Ppp1r9b, Ppp2ca, Ppp2cb, Ppp2r1a,
Ppp2r1b, Ppp2r2c, Ppp2r2d, Ppp2r3a, Ppp2r5a, Ppp2r5e, Ppp3cc, Ppp4r1l-ps, Ppp4r3b, Ppp6r2, Ppp6r3, Pprc1, Ppt1, Pqbp1, Pradc1, Pramel13os, Pramel6, Prap1, Prc1, Prcc, Prcp, Prdm16, Prdm5, Prdx3, Prdx6,
Prdx6b, Prelid3a, Prep, Prepl, Prex1, Mbp, Prg4, Prim2, Prima1, PRINS, Prkaa1, Prkaa2, Prkab1, Prkaca, Prkacb, Prkag1, Prkag2, Prkag3, Prkar1a, Prkar1b, Prkar2a, Prkca, Prkcb, Prkcd, Prkch,
Prkcq, Prkcz, Prkd3, Prkn, Prkx, PRKXP1, Prl2a1, Prl2c3, Prl2c4, Prl3b1, Prl7a1, Prl8a2, Prlhr, Prlr, Prmt5, Prmt6, Prmt9, PROA, Proca1, Prodh, Prodh2, Prok2, Prom2, Prorp, PROS,
Proser1, Prox1, Prpf18, Prpf3, Prpf31, Prpf38a, Prpf4, Prpf40a, Prpf40b, Prpf4b, Prps1, Prps2, Prr15l, Prr5, Prrc2b, Prrg4, Prss2, Prss23, Prss33, Prss37, Prss40, Prss8, PRTFDC1_PREDICTED, Psapl1, Psd,
Psd4, PSG1, Psip1, Psma3, Psma4, Psma6, Psmb2, Psmb3, Psmb8, Psmc1, Psmc3, Psmc4, Psmd12, Psmd13, Psmd2, Psmd6, Psmd7, Psmd8, Psmf1, Psmg3, Psph, Psrc1, Ptafr, Ptar1, Ptbp3,
Ptch1, Ptchd1, Ptdss1, Ptgds, Pgf, Ptgfrn, Ptgr1, Ptma, Ptpdc1, Ptpn1, Ptpn11, Ptpn12, Ptpn18, Ptpn3, Ptpra, Ptprb, Ptprcap, Ptprd, Ptprk, Ptprn2, Ptprq, Pttg1, Pudp, Puf60, Pum1,
Purb, PURD, PURR, Pus3, Pvr, Pvt1, Pwp1, Pwp2, Pxdn, Pxmp4, Pxt1, Tns1, PYKF, Pym1, Pyy, PZSVS2GP1, QCR8, Qdpr, Qki, Qrsl1, Qsox1, Qsox2, QUEF, R3hcc1l, R3hdm2,
Rab11a, Rab14, Rab1a, Rab1b, Rab21, Rab26, Rab27b, Rab28, Rab29, Rab30, Rab34, Rab36, Rab39a, Rab3b, Rab3gap2, Rab3ip, RAB40A, RAB40AL, Rab40b, Rab40c, Rab7, Rab7b, Rab8a, Rab9b, Rabep1,
Rabepk, Rabgef1, Rabggtb, Rabif, Racgap1, Rack1, Rad1, Rad17, Rad50, Rad51d, Radil, Rae1, Raet1c, Raet1e, Rai1, Rai14, Rai2, Ralgapa2, Ralgds, Ramp2, Ranbp1, Ranbp10, Ranbp17, Ranbp2, Ranbp3,
Ranbp6, Rangap1, Rap1gap, Rap1gap2, Rap1gds1, Rap2a, Rap2b, Rap2c, Rapgef3, Rapgef6, Rarg, Rars1, Rasal1, Rasd1, Rasgef1c, Rasgrf1, Rasgrp1, Rasip1, Rassf8, Rb1, Rbbp4, Rbbp6, Rbbp8, Rbfa, Rbm12,
Rbm12b1, Rbm18, Rbm19, Rbm26, Rbm33, Rbm4b, Rbm5, Rbm8a, Rbms1, Rbms3, Rbmx, Rbmxl1, RBMY1A1, Rbpj, Rbpms, Rbpms2, Rc3h1, Rcbtb1, Rcc1l, Rce1, Rcl1, Rcn2, Rcn3, RCNMVS1GP3,
Rcor1, Rdh10, RECQ, Recql5, Reg2, Rela, Relb, REN, Reps2, Rest, Ret, Retnlb, Rex2, Rexo4, Rflna, Rftn2, Rfx1, Rfxank, Rgcc, RGD1305158, RGD1305733, RGD1306625, RGD1306941, RGD1307526, RGD1308297,
RGD1308878, RGD1309314_PREDICTED, RGD1310180, RGD1310852, RGD1311037, RGD1311756, RGD1559891, RGD1561795, RGD1562409, RGD1563307, RGD1564855_PREDICTED, RGD1565283, RGD1566136, Rgn, Rgp1, Rgs1, Rgs12, Rgs14, Rgs8, RH4, Rhbg, Rheb, Rhebl1, Rhno1, Rhoa,
Rhobtb2, Rhof, Rhoh, Rhoq, Rhot2, Rhov, RHPVGP2, Ribc1, Ribc2, Rigi, Riiad1, Rilpl2, Rims3, Rin2, Rint1, Riok1, Riok2, RIPALPHA, Ripk1, Ripk2, Rlig1, Rln3, Rmdn1, Rmi1, Rmnd1,
Rnase6, Rnaseh2c, Rnasel, Rnd1, Rnf111, Rnf112, Rnf113a1, Rnf139, Rnf14, Rnf141, Rnf146, Rnf150, Rnf167, Rnf168, Rnf170, Rnf182, Rnf2, Rnf215, Rnf216, Rnf24, Rnf34, Rnf38, Snurf, Rnf40, Rnf7,
Rnf8, Rock1, Rock2, Romo1, Ror1, Rp1, RP11-93B14.6, RP5-1077B9.4, Rpain, Rpap1, Rpap2, Rpap3, Rpe, Rpf1, Rpgrip1, RPI135, Rpl10, Rpl12, Rpl14, Rpl15, Rpl18a, Rpl19, Rpl21, RPL23AP7, Rpl26,
Rpl27, Rpl28, Rpl30, Rpl32, Rpl35, Rpl38-ps2, Rpl4, Rpl5, Rpl6, Rpl7, Rpl7a, Rpl7l1, Rpl8, Rpn1, Rpp14, Rpp30, Rps11, Rps15a, Rps16, Rps21, Rps23, Rps24, Rps26, Rps27, Rps27a,
Rps27l, Rps3, Rps3a1, Rps5, Rps6, Rps6ka1, Rps6ka4, Rps6ka6, Rps6kb1, Rps6kb2, Rps8, RPT3, Rptor, Rpusd1, Rrad, Rragc, Rragd, Rras2, Rrbp1, Rrm2, Rrp1, Rrp15, Rrp7a, Rrp8, Rsad1,
Rsad2, Rsl1d1, Rsl24d1, Rsph9, Rspry1, Rsrc1, Rsrp1, RT1-M4, Rtca, Rtcb, Rtn4rl1, Runx1t1, Runx2, Rusc1, Ruvbl1, Rwdd1, Rwdd4a, Ryk, Ryr3, S100a3, S100a6, S100a9, S100b, Cabp1, S1pr1,
S1pr3, S1pr4, Saa1, Sack1b, Sack1h, Sacs, Sall3, Samd10, Samd11, Samd14, Samd4b, Samd7, Samsn1, Samt2b, SANO, Sap18, Sap30bp, Sardh, Sart3, Sat1, Satb1, Satb2, Sav1, Saxo6, Sbf1,
Sbf2, Sbpl, Scaf4, Scamp3, Scamp5, SCAND2, Scaper, Scarb1, Scel, Scfd1, Scg3, Scml4, Scn11a, Scn1a, Scn1b, Scn3b, Scn8a, Scn9a, Scnm1, Scnn1b, Scpep1, Scrib, Scrn3, Scube1, Sdad1,
Sdc1, Sdc2, Sdc3, Sde2, Sdhaf2, Sdhc, Sdhd, Sdr39u1, Sdr9c7, Sec11a, Sec13, Sec14l1, Sec22a, Sec22b, Sec24a, Sec24b, Sec24c, Sec24d, Sec61g, Sec62, Sec63, Seh1l, Sele, Selenof, Selenoi,
Selenok, Selenop, Sem1, Sema3c, Sema5a, Sema5b, Senp1, Senp2, Senp5, Senp6, Septin1, Septin14, Septin9, Serbp1, Serf1, Sergef, Serinc1, Serp1, Serpina3n, Serpina9, Serpinb12, Serpinb13, Serpinb1a, SERPINB3, Serpind1,
Serpine1, Serpinf2, Sertad1, SET1, Setd1a, Setd1b, Setd2, Setd3, Setd4, Setd5, Setd7, Sez6l2, Sf3b1, Sf3b3, Sf3b4, Sfrp4, Sfswap, Sft2d3, Sfxn1, Sfxn3, Sfxn5, Sgcd, Sgce, Sgcz, Sgf29,
Sgip1, Sgk1, Sgk2, Sgpp2, Sgta, Sh2b3, Sh2d4a, Sh3bp1, Sh3bp5l, Sh3d19, Sh3gl3, Sh3kbp1, Sh3pxd2b, Sh3rf1, Sh3tc2, Shc1, Shc3, Shc4, Shcbp1l, Shf, Shisa4, Shisa5, Shroom2, Shroom3, Siae,
Siah1a, SIGLEC5, Siglecg, Sik2, Sike1, Sil1, Sim2, Sin3a, Sin3b, Sinhcaf, SIP1, Sipa1l1, Sipa1l2, Sipa1l3, Sirpb1a, Sirt1, Sirt5, SISA, Sit1, Six1, Six4, Ska1, Skap2, Skic2, Skil,
SKINTL, Slamf7, Slbp, Slc11a2, Slc12a2, Slc12a4, Slc12a6, Slc14a1, Slc15a2, Slc16a1, Slc16a14, Slc16a4, Slc16a9, Rfc1, Dda1, Slc1a2, Slc1a6, Slc1a7, Slc20a1, Slc20a2, Slc22a13, Slc22a4, Slc22a5, Slc22a6, Slc24a5,
Slc25a1, Slc25a10, Slc25a11, Gda, Slc25a17, Mup1, Slc25a19, Slc25a23, Slc25a25, Slc25a34, Slc25a37, Slc25a4, Slc25a42, Slc25a5, Slc25a51, Slc26a1, Slc26a11, Slc27a4, Slc29a1, Slc29a2, Slc29a3, Slc2a2, SLC2A4RG, Slc2a5, Slc2a8, Slc2a9,
Slc30a1, Slc30a3, Slc30a5, Slc30a6, Slc30a9, Slc35b3, Slc35e2, Slc35e4, Slc35f4, Slc35f5, Slc35g2, Slc36a3, Nat2, Slc38a2, Slc38a5, Slc39a10, Slc39a2, Slc39a5, Slc39a6, Slc39a8, Slc40a1, Slc41a3, Slc43a3, Slc44a2, Slc46a2,
Slc49a4, Slc4a1, Slc4a1ap, Slc4a7, Slc52a2, Rft1, Slc52a3, Slc5a6, Slc5a7, Slc66a2, Slc6a14, Slc6a20b, Slc6a4, Slc6a5, Slc6a8, Slc7a10, Slc7a11, Slc7a13, Slc7a15, Lat2, Slc8a1, Slc8a3, Slc9a1, Slc9a7, Slco2a1, Slco3a1,
Slco4c1, Slf2, Slfn4, Slfnl1, Slk, SLL0474, SLL1330, Slpi, SLR1260, Sltm, Slu7, Slx4ip, SLYA, Smad1, Smad2, Smad4, Smad5, Smad6, Smarca5, Smarcad1, Smarcal1, Smarcc2, Smc1a, Smc3, Smc4,
Smc5, Smc6, Smchd1, Smg5, Smg7, Smim10l1, Smim22, Smim7, Smn1, Smndc1, Smox, Smpdl3b, Sms, Smyd1, Smyd3, SNAG1_PREDICTED, Snai1, Snap25, Snap29, Snap91, Snapc2, Snapc4, Snapin, Sncaip, SNF,
Snf8, Snhg1, Snhg18, Snhg5, Snhg9, SNORD114-3, Snph, Snrnp27, Snrpd1, Snrpd2, Snrpe, Snrpf, Snupn, Snx24, Snx33, Snx4, Soat1, Socs5, Socs6, Sod1, Sofu1, Sorbs2, Sord, Sorl1, Sort1,
Sos2, Sowaha, Sox1, Sox11, Sox30, Sox6, Sox6os, Sox7, Sox9, Sp1, Spag1, Spag9, Spam1, Spata20, Spata7, Spatc1l, Spats2, Spdl1, Spdya, Specc1, Specc1l, Speg, Spg11, Sphk1, SPICT,
SPIN2A, Spink1, Spink2, Spink7, Spmap2l, Spon2, Sprr2g, Sprr3, Spryd4, Spsb1, Sptan1, Sptbn4, Sptlc1, Sra1, Srbd1, Srebf1, Add1, Srebf2, Srek1, Srf, Srgap3, Srp14, Srp19, Srp54a, Srpra, Srprb,
Srpx2, Srrd, Srrm1, SRRM1_PREDICTED, Srrm2, Srrm3, SRRP35, Srrt, Srsf1, Srsf10, Srsf11, Srsf4, Srsf5, Srsf9, Ssbp3, Ssc5d, Ssh2, Ssh3, Ssna1, Sspn, Ssr1, Sstr3, SSX2, Ssxb2, St13,
St3gal1, St3gal5, St3gal6, St6gal1, St6galnac2, St6galnac5, St7, St8sia4, Stab1, Stac, Stag3, Stam2, Stap2, Star, Stard3, Stat1, Stat3, Stat5a, Stau1, Stbd1, STE13, Steap1, Steap3, Steap4, Stim1,
Stip1, Stk11, Stk11ip, Stk17b, Stk24, Stk25, Stk3, Stk38, Stom, STON1-GTF2A1L, Ston2, Stox2, Stpg1, Stradb, Strn3, Strn4, Stx17, Stx1a, Stx3, Stxbp1, Stxbp5l, STY1359, STY2116, STY2159, STY2603,
STY4449, STY4751, Styk1, Styx, Sucla2, Suds3, Sufu, Sugp1, Sugp2, Sugt1, Sulf2, Sult2a1, Sult2a2, Sumo1, Sumo2, Sumo3, Supt20, Supt3, Supt5, Supt6, Surf2, Surf6, Suv39h2, Svil, Svop,
Svs5, SWI2, Syde2, Syk, Sympk, Syn2, Syncrip, Synpo2l, Synpr, Synrg, Syt12, Syt14, Syt8, Tab1, TADA, Tada2a, Tada3, Taf12, Taf1a, Taf1c, Taf1d, Taf7, Taf7l, Taf9, Taf9b,
Tagap, Tagln3, Tamm41, Tanc2, Tank, Taok1, Taok3, Tapbp, Tardbp, Tars2, Tas1r1, Tatdn1, TAZ, Tbata, Tbc1d10c, Tbc1d15, Tbc1d20, Tbc1d22b, Tbc1d31, Tbc1d4, Tbc1d8b, Tbca, Tbcb, Tbk1, Tbkbp1,
Tbl1xr1, Tbrg1, Tbx2, Tbx20, Tbx3, Tbxa2r, Tcea1, Tcea3, Tceanc, Tceanc2, Tcf12, Tcf15, Tcf20, Tcf23, Tcf25, Tcf3, Tcf4, Tcf7, Tcf7l2, Tcfl5, Tcl1b2, TCN1, Tcn2, Tcof1, Tcp1,
Tcp11l1, Tcra, Tcrb, Tcstv3, TDA8, Tdg, Tdpoz1, Tdrd3, Tead3, Tekt2, Tekt5, Tenm4, Tent2, Polk, Tent5b, Terb2, TERF1P, Tert, TESA, Tesmin, Tex10, Tex101, Tex15, Tex22, Tex261,
Tex55, Tex56, Tex9, Tfap2a, TFC7, Tfcp2l1, Tfdp1, Tfg, Tfrc, Tgds, Tgfa, Tgfb1, Tgfb1i1, Tgfb2, Tgfb3, Tgfbr1, Tgfbr3, Tgif1, Tgm2, Tgm4, Thada, Thap11, Thap3, Thap7, Thbd,
THDF, Them4, Thg1l, Thoc2, Thoc3, Thoc6, Thra, Thrap3, Thrb, Thtpa, Thumpd3, Tial1, Ticam1, Ticam2, Tigar, TIGD7, Timcc, Timm10, Timm10b, Timm13, Timm17a, Timm17b, Timm23, Timm50, Timm9,
Timp1, Timp4, Tinagl1, Tjp1, Tk2, Tlcd3a, Tlcd4, Tle4, Tle5, Tlk2, Tlnrd1, Tlr1, Tlr12, Tlr3, Tm4sf4, Tm4sf5, Tm6sf1, Tmbim6, Tmc2, Tmc4, Tmc7, Tmco4, Tmed10, Tmed7, Tmed9,
Tmeff2, Tmem100, Tmem106a, Tmem107, Tmem115, Tmem120a, Tmem126a, Tmem126b, Tmem131, Tmem134, Tmem141, Tmem150c, Tmem154, Tmem156, Tmem163, Tmem176a, Tmem179b, Tmem183a, Tmem184b, Tmem186, TMEM187, TMEM189-UBE2V1, Tmem192, Tmem200b, Tmem216,
Tmem229a, Tmem230, Tmem232, Tmem242, Tmem245, Tmem248, Tmem33, Tmem35a, Tmem37, Tmem47, Tmem54, Tmem60, Tmem68, Tmem69, Tmem71, Tmem81, Tmem82, Tmem88, Tmem9, Tmem98, Tmod1, Tmod2, Tmx1, Tmx4, Tnf,
Tnfaip2, Tnfaip8l2, Tnfrsf10b, Tnfrsf11a, Tnfrsf11b, Tnfrsf13c, Tnfrsf19, Tnfrsf1a, Tnfrsf25, Tnfrsf4, Tnfsf10, Tnfsf13, Tnfsf15, Tnfsf9, Tnik, Tnks2, Tnn, Tnni2, Tnnt1, Tnpo3, Tnrc6b, Tnrc6c, Tns3, Tnxb, Tob2,
Togaram1, TOLL-7, Tom1, Tom1l2, Tomm20, Tomm34, Tomm5, Tomm7, Top1, TOP1P2, Topors, Tor1aip2, Tor2a, Tor3a, TOTB, Tox4, TP53TG3, Tpd52, Tpm1, Tpm3, Tpr, Tpra1, Tprkb, Tpsg1, Tpst1,
Tpst2, Tpt1, Traf1, Traf4, Traf5, Tram1, Trappc12, Trappc9, Trbv13-2, Trex1, Trh, Trib2, Tril, Trim13, Trim14, Trim15, Trim2, Trim25, Trim28, Trim37, Trim44, Trim50, Trim54, Trim66, Trim69,
Triobp, Trip4, Trit1, TRKH, Trmt10c, Trmt2a, Trmt44, Trmu, Troap, Trp53i11, Trpc2, Trpc3, Trpm1, Trpm2, Trpm4, Trpm7, Trpv2, Trpv6, Tsc1, Tsc2, Tsc22d1, Tsen2, Tsen34, Tsen54, Tsfm,
Tsga10, Tshz2, Tsnax, Tspan1, Tspan14, Tspan15, Tspan31, Tspoap1, Tspyl1, Tssc4, Tssk6, Tsx, Ttc21a, Ttc21b, Ttc34, Ttc39d, Ttf2, Ttn, Ttyh1, Tuba1c, Tubb4a, Tubb4b, Tubb6, Tube1, Tubg2,
Tubgcp5, Tuft1, Twf1, Twsg1, Txk, Txlna, Txlng, Txn1, Txndc11, Txndc15, Txndc2, Txndc5, Txndc9, Txnl1, Txnl4b, Txnrd2, Txnrd3, Tyk2, Tyr, Tyw2, Tzmp1, U2af1, Uap1, Uba5, Uba7,
Ubap1, Ubash3a, Ubb, Ubc, Ube2d2a, Ube2d4, Ube2e3, Ube2g2, Ube2h, Ube2i, Ube2l3, Ube2m, Ube2o, Ube2q1, Ube2q2, Ube2s, Ube2u, Ube3c, Ube3d, Ube4b, Ubfd1, Ubl3, Ubl4b, Ubn2, Ubqln1,
Ubr2, Ubr3, Ubr4, Ubr5, Ubr7, Ubtf, UBX2, Ubxn11, Ubxn4, Ubxn8, Uck2, Ufd1, Ufl1, Ufsp2, Ugcg, Uggt1, Uggt2, Ugp2, Ugt1a7c, UGT35A, Ugt3a1, Uhrf1, Unc5a, Unc79, Unc80,
Ung, UNQ2963, Upf2, Upf3a, Upk1b, Upk3a, Uqcr11, Uqcrb, Uqcrc1, Uqcrc2, Uqcrh, Urm1, Use1, Usf1, Ush1c, Uso1, Usp1, Usp11, Usp14, Usp18, Usp19, Usp24, Usp25, Usp30, Usp31,
Usp34, Usp36, Usp38, Usp39, Usp4, Usp46, Usp47, USP6, Usp9x, Ust, Utp11, Utp23, Utp4, Utrn, UVRD, Vamp1, Vamp3, Vangl1, Vangl2, Vapa, Vapb, Vash1, Vasn, Vasp, Vat1,
Vav1, Vav2, Vav3, Vbp1, Vcam1, Vcf2, Vcpip1, VCX, VCX2, VCY, Vdac2, Vdac3, Vdr, Vegfa, Vegfb, Vgll2, Vim, Vkorc1, Vkorc1l1, VLC, Vldlr, Vmn1r16, Vmn1r191, Vmn1r211, Vmn1r62,
Vmn1r63, Vmn1r74, Vmn1r8, Vmn2r115, Vmn2r30, Vmp1, Vnn3, VOM1R53, Vps13b, Vps29, Vps36, Vps37a, Vps39, Vps4a, Vps4b, Vps50, Vps54, Vps72, Vta1, Vti1b, Vwa1, Vwa3b, Vwa8, Wars2, Wasf2,
Wasf3, Wbp11, Wbp1l, Wbp2nl, Wdfy1, Wdfy3, Wdhd1, Wdpcp, Wdr35, Wdr37, Wdr4, Wdr45, Wdr53, Wdr54, Wdr5b, Wdr73, Wdr76, Wdr91, Wee1, Wfdc2, Whr1, Whrn, Wipf1, Wipf3, Wipi2,
Wls, Wnk1, Wnt10a, Wnt11, Wnt3a, Wnt4, Wnt5b, Wnt7b, Wsb2, Wscd1, Wt1, Wtap, Wwc2, Wwox, XAGE1B, Xcr1, Xiap, Xlr, Xpa, Xpot, Xpr1, Xrcc1, Xrcc2, Xtbd1, XTP2,
YAJB, Yars1, Ybx1, Ybx3, YCBU, Yeats2, YEBN, YFCT, YGBM, Yipf3, YJHF, Yju2, Ykt6, YLBG, Ylpm1, YNL018C, Ypel1, Ypel2, YPT6, Yrdc, YTFQ, Ythdf3, Ywhab, Ywhae, Ywhag,
Ywhaq, Ywhaz, Zap70, Zbed4, Zbtb10, Zbtb16, Zbtb17, Zbtb22, Zbtb24, Zbtb32, Zbtb44, Zbtb46, Zbtb48, Zbtb7b, Zbtb8a, Zc2hc1c, Zc3h10, Zc3h11a, Zc3h12c, Zc3h14, Zc3h15, Zc3h3, Zc3h7a, Zc3hav1, Zcchc10,
Zcchc12, Zcchc17, Zcchc24, Zcchc8, Zcrb1, ZD77D08, Zdbf2, Zdhhc15, Zdhhc20, Zdhhc24, Zdhhc3, Zdhhc5, Zdhhc8, Zdhhc9, Zeb2, Zfand2b, Zfand3, Zfand4, Zfc3h1, Zfhx3, Zfhx4, Zfp105, Zfp109, Zfp128, Zfp184,
Zfp207, Zfp239, Zfp24, Zfp263, Zfp275, Zfp276, Zfp277, Zfp281, Zfp316, Zfp322a, Zfp334, Zfp345, Zfp35, Zfp354a, Zfp354b, Zfp358, Zfp367, Zfp37, Zfp384, Zfp410, Zfp444, Zfp451, Zfp503, Zfp512, Zfp516,
Zfp526, Zfp53, Zfp532, Zfp553, Zfp583, Zfp592, Zfp608, Zfp609, Zfp644, Zfp653, Zfp668, Zfp672, Zfp683, Zfp687, Zfp706, Zfp711, Zfp775, Zfp780b, Zfp787, Zfp804a, Zfp819, Zfp830, Zfp879, Zfp932, Zfp955a,
Zfp961, Zfp981, Zfpm2, Zfr, Zfyve26, Zgpat, Zic3, Zic4, ZITB, Zkscan17, Zkscan6, Zmat5, Zmiz1, Zmym2, Zmym4, Zmym6, Zmynd15, Zmynd8, ZNF132, ZNF137P, ZNF138, ZNF160, ZNF165, ZNF181, ZNF211,
ZNF222, ZNF23, ZNF238, ZNF30, ZNF313, ZNF324, Znf41-ps, ZNF425, ZNF43, ZNF432, ZNF434, ZNF546, ZNF553, ZNF558, ZNF577, ZNF616, ZNF621, ZNF626, ZNF649, ZNF659, ZNF782, ZNF785, ZNF81, ZNF814, ZNF835,
Znfx1, Znhit3, ZNRD1-AS1, Znrf2, Zpld2, ZSCAN1, ZSCAN16, Zscan20, Zswim1, Zswim6, ZWF1, Zwilch, Zxda, Zxdb, Zyg11a, Zyg11b, Zyx, Zzz3

Study: GSE23072
